levetiracetam rattus norvegicus gpl1355 brainstem gds1864 chdir
Rattus norvegicus, Enrichr library Drug Perturbations from GEO 2014

Study: GDS1864
Set type: genes differentially expressed after treatment with a drug or compound
Resource: http://www.ncbi.nlm.nih.gov/geo/

Up-regulated or higher (1319):
1371776_AT, 1375676_AT, 1383086_AT, 1383212_AT, 1392598_AT, 1393341_AT, AA799542, AA800750, AA818732, AA850435, AA858485, AA858498, AA891207, AA891239, AA891634, AA892159, AA943569, AA943983, AA944179, AA945183, AA945986, AA956057, AA956982, AA963084, AA997406,
Aak1, Aars1, Abca2, Abca7, Abcc5, Abce1, Abcg2, Abhd12, Abhd16a, Abhd8, Abi1, Abi2, Ablim1, Acaa2, Acadm, Acsbg1, Acsl1, Acsl6, Actb, Actr1a, Actr1b, Actr2, Actr3, Adam11, Adam15,
Adarb1, Adck5, Add1, Adgrg1, Adh5, Adipor1, Adprs, AF023090, Agap1, Agrn, Agt, Agtpbp1, AI011183, AI011832, AI029221, AI043697, AI044318, AI044427, AI045970, AI059662, AI059929, AI071000, AI071071, AI071102, AI103408,
AI103530, AI103622, AI104258, AI104431, AI104799, AI111775, AI112098, AI137878, AI137954, AI138004, AI145247, AI146250, AI169572, AI169620, AI170609, AI171222, AI171655, AI171823, AI172024, AI172068, AI172246, AI175031, AI176231, AI176839, AI177159,
AI178647, AI227601, AI227731, AI227919, AI228955, AI229025, AI229240, AI230265, AI233253, AI234008, AI234040, AI234807, AI235359, AI235414, AI236691, AI236778, AI406502, AI407050, AI408386, AI408914, AI410099, AI411017, AI411270, AI411370, AI411907,
AI412317, AI412423, AI454332, AI511069, AI535316, AI555855, AI556074, AI556612, AI575082, AI598315, AI704093, AI704873, AI712997, AI717114, AI717425, AI763912, AI764498, AI764605, Aida, Akap12, Akap8l, Akt1, Alas1, Aldh3a2, Aldoa,
Aldoc, Als2, Ampd3, Anapc11, Anapc15, Ank3, Ankrd10, Ankrd46, Ankrd52, Ano10, Anxa2, Anxa5, Ap2b1, Ap2m1, Ap3d1, Aplp1, Aplp2, Apoe, Arf1, Arf4, Arglu1, Arhgap18, Arhgef1, Arhgef3, Arl1,
Arl2, Arl2bp, Arl6ip1, Arnt2, Arpc1a, Asah1, Aspa, Asrgl1, AT005533, Atf4, Atp1b1, Atp1b2, Atp2a2, Atp5f1c, Atp5f1e, Atp5mc2, Atp5me, Atp5mk, Atp5po, Atp6v0a1, Atp6v1a, Atp6v1d, Atp6v1e1, Atp6v1h, Atrn,
Atxn2, Atxn7l3b, Auh, AW144669, AW252020, AW433787, AW435415, AW522530, AW522833, AW524563, AW525196, AW525353, AW528963, AW529036, AW529927, AW530292, AW530378, AW531176, AW531275, AW532939, AW533961, AW534487, B2m, Bckdhb, BE097945,
BE099608, BE101157, BE101678, BE102374, BE102621, BE104323, BE104709, BE105498, BE107169, BE108158, BE108716, BE108751, BE108876, BE109128, BE109730, BE110674, BE112899, BE113111, BE113427, BE114024, BE114427, BE116226, BE116775, BE116867, BE117126,
BE117883, BE118251, BE118440, BE118616, BE119409, Bex3, BF281959, BF282059, BF283378, BF284235, BF284791, BF284876, BF284973, BF285372, BF289002, BF290953, BF291161, BF392886, BF398756, BF398764, BF399415, BF401729, BF405604, BF406641, BF408403,
BF409024, BF409598, BF410589, BF553848, BF559503, BF561145, BG372386, BG372752, BG374180, BG374402, BG374992, BG375419, BG375523, BG377726, BG377970, BG378232, BG378721, BG378885, BG380279, BG380633, BG380735, BG665433, BG667935, BG669126, BG670246,
BG671506, Bhlhe40, Bhlhe41, BI274450, BI275234, BI275261, BI275419, BI278180, BI281233, BI282224, BI285697, BI288533, BI289462, BI289840, BI290283, BI293248, BI295203, BI296636, BI298306, Bicd2, Bin1, Blcap, BM382847, BM383406, BM383449,
BM383645, BM384218, BM384301, BM386110, BM387083, BM387574, BM387813, BM388843, BM389704, BM390254, BM390536, BM391853, BM392225, BM958512, Bnip3l, Bpgm, Bpnt2, Bri3, Btbd10, Btg2, Bub3, C1qa, C1ql1, Ca2, Cadps,
Calb1, Calb2, Calm1, Calm3, Camk2b, Camk2d, Camsap2, Cand1, Cap1, Capn2, Capns1, Capzb, Ca14, Cbarp, Cbx6, Ccdc28a, Ccnd1, Ccnt2, Cct6a, Cd164, Cd24, Cd2bp2, Cd63, Cdc37, Cdc42,
Cdc42ep4, Cdh13, Cdh22, Cdip1, Cdk16, Cep19, Cerk, Cfl1, Chchd6, Chi3l1, Chmp2a, Chmp2b, Chst10, Chtop, Ckb, Ckmt1, Cldn10, Cldn5, Clic4, Clip2, Clk1, Cltb, Cluh, Cmtr1, Cnbp,
Cndp2, Cnksr3, Cnn3, Col11a2, Commd6, Commd8, Cope, Cops2, Cops3, Cops5, Cops8, Coq9, Cox14, Cox17, Cox5a, Cox5b, Cox7b, Cox7c, Cpd, Cplx1, Creb3, Crh, Crip2, Cry2, Csde1,
Csnk2b, Csrp1, Csrp2, Cstb, Ctbp1, Ctnna1, Ctnna2, Ctnnbip1, Ctnnd2, Ctps1, Ctsd, Ctss, Cxxc5, Cyb561d2, Cyb5r3, Dab2, Dad1, Dars1, Dazap2, Dbn1, Dbp, Dcaf13, Dcaf6, Dcaf7, Dclk1,
Dctn1, Dctn2, Ddb1, Ddc, Ddx17, Ddx39b, Ddx3x, Dennd5a, Desi2, Dgat2, Dgkq, Dgkz, Dhcr24, Dhx15, Disp2, Dmtn, Dnajc5, Dnajc6, Dnal1, Dnal4, Dnpep, Dnttip1, Dock1, Dock9, Dolk,
Dpysl4, Dstn, Dtymk, Dusp26, Dusp3, Dvl1, Dync1h1, Dync1li1, Dync1li2, Dynlrb1, Dynlt3, Dzip1, Ebna1bp2, Edf1, Ednrb, Eef1a2, Eef1d, Eid1, Eid2, Eif1, Eif1b, Eif2b4, Eif3b, Eif3f, Eif3i,
Eif3j, Eif3k, Eif3l, Eif4g1, Eif4g2, Eif4h, Eif5, Eif5a, Eif6, Elavl1, Elavl2, Elmo2, Elob, Eno1, Enpp2, Enpp4, Entpd5, Entr1, Epb41l3, Epha4, Epn2, Eprs1, Ercc4, Etf1, Etfb,
Etfdh, Etnk1, Evi5, Exoc1, Fabp3, Fabp5, Fabp7, Fads1, Fam13b, Fam151b, Fam168a, Fam234a, Fam89b, Fasn, Fat1, Fau, Fbxo6, Fcer1g, Fermt2, Fgf13, Fgf9, Fgfr1, Fis1, Fkbp1a, Fkbp1b,
Fkbp8, Flcn, Flii, Flywch1, Fn1, Fnbp1, Fndc5, Foxj3, Foxn2, Foxp2, Frmd8, Fth1, Fubp3, Fus, Fzr1, Gabbr1, Gabra1, Gabrg2, Gadd45gip1, Galm, Galnt1, Galt, Gap43, Gapdh, Gars1,
Gcdh, Gchfr, Gcsh, Gde1, Gdf1, Gdi1, Gdi2, Get1, Get3, Gfap, Ggact, Git2, Gjb6, Gjc2, Gkap1, Glcci1, Glmn, Glrx2, Glud1, Glul, Gna12, Gnai2, Gnas, Gng13, Gng3,
Gnl1, Gnl3, Gns, Golga4, Gosr2, Gpi, Gpld1, Gpr37l1, Gprasp2, Gpx1, Gpx4, Gramd2b, Grb10, Gria2, Gstm5, Gsto1, Gstp1, Gstt3, Gtf3c2, Gucy1b1, Guk1, Hacd3, Hadhb, Hapln2, Hba-a2,
Hbb-b1, Hcfc1r1, Hdac11, Hdac5, Hectd1, Hexb, Hhatl, Hibadh, Hk1, Hm13, Hmg20b, Hmgb1-ps33, Hmgb3, Hmgn1, Hmgn3, Hnrnpa0, Hnrnpa2b1, Hnrnpab, Hnrnpdl, Hnrnpu, Hprt1, Hras, Hs3st1, Hsbp1, Hsd17b12,
Hsp90ab1, Hspa9, Hspb8, Htr5b, Id2, Idh3g, Idi1, Ifi27, Igfbp5, Il6st, Impact, Impdh2, Ina, Patj, Insig1, Ipo13, Ipo4, Ipo9, Irak1, Irf3, Isca1, Iscu, Isoc1, Itih3, Itm2b,
Itm2c, Ivns1abp, Jkamp, Kansl2, Kars1, Kazn, Kcmf1, Kcnc1, Khsrp, Kifap3, Klc2, Klf2, Klf7, Klhl13, Klhl24, Kmt2e, Lage3, Lamp2, Lamp5, Lamtor1, Laptm4b, Larp1, Larp4b, Larp6, Lars1,
Ldha, Ldhb, Lgals8, Lgi4, LHFP, Lin7b, Lingo1, Litaf, Lmbrd1, Aatk, Hbbl1, LOC100359980, LOC100359995, LOC100360491, LOC100361467, LOC100362119, Dhx29, Peg3, Micos13, Kiaa1191, Cep192, LOC363306, Shfl, LOC501038, Kifbp,
LOC678880, Nelfcd, Rpl37a-ps12, Reep2, LOC683884, Nav1, Iqsec1, LOC686765, Zfp106, Hbb-bt, Arln, Lpgat1, Lrp1, Lrp4, Lrrfip2, Lrsam1, Lsm14a, Lsm3, Luzp1, Lxn, Lynx1, Macroh2a1, Maf1, Mag, Maged1,
Magee1, Magi1, Mal, Maoa, Maob, Map1b, Map7, Map7d1, Mapk8ip1, Mapkapk2, Mapt, Marchf2, Marcks, Marf1, Mast4, Mat2a, Matr3, Mbd2, Mbd3, Mbnl2, Mbp, Mcl1, Mcts2, Mdk, Me1,
Mea1, Med16, Meis2, Men1, Mesd, Metap2, Mfsd6, C7h8orf82, Mgst3, Mib2, Mid1ip1, Mif, Mkks, Mlf2, Mllt11, Mmd, Mmp24, Mob1a, Mog, Morn4, Mpi, Mrpl10, Mrpl27, Mrpl3, Mrpl35,
Mrpl36, Mrpl37, Mrpl48, Mrpl53, Mrpl54, Mrps7, mt-Co1, mt-Co2, mt-Nd2, Mtch1, Mtif2, Mycbp2, Myef2, Myo1d, Naa30, Nap1l1, Napa, Naxd, Ncoa1, Ncstn, Ndel1, Ndufa10, Ndufa7, Ndufa8, Ndufb10,
Ndufc1, Ndufs7, Ndufv3, Nefh, Nefl, Negr1, Nell2, Nfasc, Nfat5, Nfu1, Ngb, Ngdn, Ngrn, Nipsnap1, Nnat, Nomo1, Nop10, Nop2, Npc2, Npdc1, Nptx1, Nr1d2, Nrcam, Nrep, Nrip3,
Nrn1, Nrxn1, Nsg2, Ntsr2, Nudt18, Nup88, Ociad1, Ogdh, Ogt, Olfm1, Opalin, Oplah, Optn, Osbp, P3h3, Pabpc1, Pabpn1, Pals1, Papss1, Parp6, Pcbd2, Pcbp1, Pcbp3, Pcbp4, Pcp4,
Pcp4l1, Pcsk1n, Pcyt2, Pdcd6, Pdcd6ip, Pde4dip, Pde8a, Pdk2, Pdpn, Penk, Pet100, Pgap4, Pgm1, Pgp, Pgrmc2, Phc3, Phgdh, Phldb1, Pi4ka, Pigq, Pik3c2a, Pik3c2b, Pik3c3, Pik3ca, Pink1,
Pithd1, Pitpnb, Pja2, Plcb4, Plcg1, Plcxd2, Plekha1, Plekhb1, Plekhg3, Plekhh1, Pllp, Plpp1, Plpp3, Plpp7, Pls3, Pltp, Plxnb2, Pmepa1, Pnisr, Pnp, Podxl2, Polr2j, Polr3k, Pomgnt1, Pomgnt2,
Pon2, Ppa1, Pphln1, Ppib, Ppm1l, Ppp1r14a, Ppp2ca, Ppp2cb, Ppp2r1a, Ppp2r2b, Ppp6c, Ppp6r2, Prcp, Prdx1, Prdx2, Prdx5, Prelid1, Prickle2, Prkaca, Prkar1a, Prkci, Prkcsh, Prmt1, Prmt5, Prmt8,
Prnp, Prom1, Prph, Prr13, Prrc2a, Prune2, Psma1, Psma7, Psmb5, Psmb7, Psmd11, Ptcd3, Ptdss1, Ptgr2, Ptma, Ptp4a2, Ptp4a3, Ptpmt1, Ptpn5, Ptprs, Puf60, Pum2, Pvalb, Rab10, Rab11b,
Rab14, Rab1b, Rab24, Rab28, Rab2b, Rab3a, Rab5b, Rab6a, Rab9a, Rac1, Rai1, Rap1gap, Rapgef2, Rasal2, Rasgrp3, Rasip1, Rbbp4, Rbm3, Rbm39, Rbm5, Rbms3, Rchy1, Reep5, Rell2, Reln,
Rere, Rexo2, Rfc1, Rfng, C20h6orf136, Emc7, Rubcn, C1h15orf40, Rimoc1, Ecpas, Paxx, Hepacam, Rab5if, Bltp2, RGD1308143, Cipc, Hectd4, C1h11orf58, Adissp, Borcs7, Rsrp1, C19h1orf198, Naa12, Fmnl2, Dock4,
Dock10, Sdhaf1, Qars1, C5h1orf216, Gtpbp4, C11h21orf91, Washc5, Smim29, Bola2, Dnaaf9, Meg3, C20h6orf89, Rgs17, Rhog, Rida, Riok3, Rnasek, Rnd2, Rnf208, Rnf5, Rnmt, Rogdi, Rora, Rpap3, Rpl10,
Rpl26, Rpl28, Rpl35, Rpl41, Rplp0, Rpn2, Rps10, Rps29, Rps6ka1, Rraga, Rt1-ec2, Rtca, Rtcb, Rtf2, Rtn4ip1, S100a10, S100a16, S1pr1, Sacm1l, Sae1, Sap30l, Sar1a, Sar1b, Saraf, Sarnp,
Sart3, Sat1, Sc5d, Scaf11, Scamp3, Scg3, Schip1, Scn1b, Scn3a, Scn3b, Scyl1, Sdc3, Sdc4, Sdhaf2, Sec24c, Sec61g, Selenom, Selenos, Sema6d, Senp3, Septin4, Serinc5, Sez6, Sf1, Sf3b1,
Sfxn3, Sgta, Sh3glb2, Sigmar1, Skic8, Slc15a2, Slc17a6, Slc1a3, Slc20a1, Slc24a2, Slc24a3, Slc25a1, Slc25a28, Slc25a3, Slc25a33, Slc25a36, Slc25a46, Slc2a1, Slc30a9, Slc35b2, Slc3a1, Slc3a2, Slc45a1, Slc49a4, Slc4a2,
Slc5a7, Slc6a1, Slc6a15, Slc6a17, Slc6a4, Slc6a8, Slc6a9, Slc7a11, Slco3a1, Smad4, Smap2, Smarca4, Smg5, Smpd1, Smpdl3a, Smyd2, Snap29, Snap91, Sncb, Sncg, Snhg11, Snrnp200, Snrnp70, Snrpd2, Snx4,
Sp1, Spcs1, Spock2, Sptbn2, Sqle, Sqstm1, Sri, Srp19, Srp72, Srpra, Srrm1, Srrm2, Srsf11, Srsf2, Srsf3, Srsf5, Srsf9, Ssbp2, Ssbp3, Ssr3, Ssu72, Stat3, Steap2, Stmn2, Strn4,
Stub1, Stx1b, Stx4, Stx7, Stxbp1, Stxbp3, Suclg1, Sugt1, Sulf2, Sult4a1, Syn1, Syn2, Syngr3, Synj1, Syt4, Sytl2, Tacc1, Tagln3, Taldo1, Tango2, Tardbp, Tbcb, Tbce, Tcf25, Tent4b,
Tf, Tgoln2, Thoc2, Thrsp, Thsd7a, Thtpa, Timp2, Tinf2, Tkt, Tle5, Tm7sf3, Tmbim4, Tmem14a, Tmem160, Tmem163, Tmem176a, Tmem192, Tmem230, Tmem41a, Tmem47, Tmem50b, Tmem60, Tmem65, Tmx2, Tmx4,
Tnik, Tnrc6b, Tom1, Tom1l2, Tomm20, Tomm34, Tomm6, Tomm7, Top3b, Tor1aip1, Tpp1, Tppp3, Tpst2, Trak2, Trappc12, Trappc2l, Trh, Trim2, Trim35, Trnau1ap, Tsc22d1, Tsen34, Tspan14, Tspan2, Tspan7,
Tspyl4, Ttc1, Ttc3, Ttc7b, Ttc9c, Tuba1b, Tubb3, Tubb4a, Tubb4b, Twsg1, Txn1, Uba1, Uba5, Uba6, Ubald1, Ube2d1, Ube2g1, Ube2n, Ube2ql1, Ube2v1, Ubl3, Ubqln1, Ubr5, Ufd1, Unc119b,
Unc50, Uqcr11, Uqcrfs1, Uqcrq, Usp11, Usp13, Usp14, Usp30, Usp54, Vac14, Vcl, Vdac1, Vhl, Vim, Vps26a, Vps28, Vps39, Vps8, Wars1, Wbp1, Wdr26, Wdr6, Whrn, Wsb1, Wscd1,
Wtap, Xpo5, Xpo6, Ypel5, Ywhab, Ywhah, Yy1, Zc3h15, Zdhhc9, Zfand5, Zscan26, Zfp266, Zftraf1, Zmynd11, Zfp423, Zfp513, Znrf2, Zswim8, Zwint
